# Ginkgolide A

Organism: Homo sapiens
Source: Harmonizome dataset DeepCoverMOA Drug Mechanisms of Action
Set type: drug perturbation
Association: gene-small molecule associations by differential expression of gene following small molecule perturbation
Measurement: protein expression by mass spectrometry

A diterpene lactone that has formula C20H24O9. (Chemical Entities of Biological Interest Ontology, CHEBI_5355)

High expression (100):
- PLEKHH2 (pleckstrin homology, MyTH4 and FERM domain containing H2)
- PIP (prolactin induced protein)
- ZNF518B (zinc finger protein 518B)
- VAV1 (vav guanine nucleotide exchange factor 1)
- TIMM8B (translocase of inner mitochondrial membrane 8 homolog B)
- FGA (fibrinogen alpha chain)
- TTLL4 (tubulin tyrosine ligase like 4)
- CILK1 (ciliogenesis associated kinase 1)
- TMEM64 (transmembrane protein 64)
- PRF1 (perforin 1)
- ENTPD7 (ectonucleoside triphosphate diphosphohydrolase 7)
- SH3BP2 (SH3 domain binding protein 2)
- CABLES2 (Cdk5 and Abl enzyme substrate 2)
- HGH1 (HGH1 cochaperone)
- ACSM3 (acyl-CoA synthetase medium chain family member 3)
- MAN2A2 (mannosidase alpha class 2A member 2)
- RAD51D (RAD51 paralog D)
- FAM53C (family with sequence similarity 53 member C)
- GPATCH2L (G-patch domain containing 2 like)
- POMT2 (protein O-mannosyltransferase 2)
- INO80D (INO80 complex subunit D)
- DENND3 (DENN domain containing 3)
- MZT2A (mitotic spindle organizing protein 2A)
- TTYH3 (tweety family member 3)
- SLC29A2 (solute carrier family 29 member 2)
- SH3TC2 (SH3 domain and tetratricopeptide repeats 2)
- ZNF707 (zinc finger protein 707)
- EVA1C (eva-1 homolog C)
- ADAM21 (ADAM metallopeptidase domain 21)
- TUBD1 (tubulin delta 1)
- KLHL20 (kelch like family member 20)
- ZFYVE26 (zinc finger FYVE-type containing 26)
- FBXO10 (F-box protein 10)
- ZBTB44 (zinc finger and BTB domain containing 44)
- ZNF658 (zinc finger protein 658)
- LTAP1 (lipid transport auxiliary protein 1)
- ZNF91 (zinc finger protein 91)
- FAM110A (family with sequence similarity 110 member A)
- KIAA1586 (KIAA1586)
- MR1 (major histocompatibility complex, class I-related)
- AIRIM (AFG2 interacting ribosome maturation factor)
- ZNF407 (zinc finger protein 407)
- TP73 (tumor protein p73)
- HOXB8 (homeobox B8)
- DES (desmin)
- KLF4 (KLF transcription factor 4)
- CTHRC1 (collagen triple helix repeat containing 1)
- SCAPER (S-phase cyclin A associated protein in the ER)
- RUBCN (rubicon autophagy regulator)
- CPEB2 (cytoplasmic polyadenylation element binding protein 2)
- FJX1 (four-jointed box kinase 1)
- LRRC8D (leucine rich repeat containing 8 VRAC subunit D)
- WASF2 (WASP family member 2)
- NDFIP1 (Nedd4 family interacting protein 1)
- FAM135A (family with sequence similarity 135 member A)
- FBRSL1 (fibrosin like 1)
- CCDC77 (coiled-coil domain containing 77)
- ZBTB6 (zinc finger and BTB domain containing 6)
- ZNF114 (zinc finger protein 114)
- RAB38 (RAB38, member RAS oncogene family)
- FMNL1 (formin like 1)
- MTUS2 (microtubule associated scaffold protein 2)
- LENG9 (leukocyte receptor cluster member 9)
- USP12 (ubiquitin specific peptidase 12)
- PLXNB1 (plexin B1)
- C3orf38 (chromosome 3 open reading frame 38)
- ATP8B1 (ATPase phospholipid transporting 8B1)
- GET1 (guided entry of tail-anchored proteins factor 1)
- NIPA1 (NIPA magnesium transporter 1)
- CLGN (calmegin)
- NABP1 (nucleic acid binding protein 1)
- C2orf76 (chromosome 2 open reading frame 76)
- FYRD1 (FYRN and FYRC domains INO80 complex interactor 1)
- ETV3 (ETS variant transcription factor 3)
- THUMPD2 (THUMP domain 2 tRNA and snRNA guanosine methyltransferase)
- TP53 (tumor protein p53)
- MAGEA2 (MAGE family member A2)
- HSBP1 (heat shock factor binding protein 1)
- KLF2 (KLF transcription factor 2)
- NUDT14 (nudix hydrolase 14)
- ANTXR1 (ANTXR cell adhesion molecule 1)
- SAYSD1 (SAYSVFN motif domain containing 1)
- NCOA6 (nuclear receptor coactivator 6)
- ENO1 (enolase 1)
- STEAP3 (STEAP3 metalloreductase)
- HAUS7 (HAUS augmin like complex subunit 7)
- MALSU1 (mitochondrial assembly of ribosomal large subunit 1)
- ZBTB49 (zinc finger and BTB domain containing 49)
- HRAS (HRas proto-oncogene, GTPase)
- GATC (glutamyl-tRNA amidotransferase subunit C)
- PPP3CC (protein phosphatase 3 catalytic subunit gamma)
- ICAM1 (intercellular adhesion molecule 1)
- INPP5J (inositol polyphosphate-5-phosphatase J)
- DNPEP (aspartyl aminopeptidase)
- HOMER1 (homer scaffold protein 1)
- GPAT2 (glycerol-3-phosphate acyltransferase 2, mitochondrial)
- CAPZB (capping actin protein of muscle Z-line subunit beta)
- CNTLN (centlein)
- CDIN1 (CDAN1 interacting nuclease 1)
- JMJD8 (jumonji domain containing 8)

Low expression (100):
ECHDC3 SELENOI TIMM22 CYP1A1 ZSWIM6 LMTK2 ZNF584 PWWP3B FAT2 RBM41 ZNF317 TAF8 PLEKHA7 E2F2 PPP1R3D BICRAL ZNF414 TNIP2 CAMKK1 CCNQ RUNX3 APLF ZNF587 NEMP1 PHLPP2
C19orf25 MPV17 HEXIM2 YIF1B HLA-F M1AP SRCIN1 FBXW4 PIP4P2 ABRAXAS1 TM7SF3 LTN1 MAN2C1 VWA5A METTL26 DOCK3 BEND7 CFAP58 TMEM51 VCF1 MBP CEMIP MICB CCDC112 PIM1
RASSF5 SYNGR2 FGFR1OP2 ARHGAP44 TBC1D25 ZNF184 TRIAP1 BPTF SLC10A4 CYP24A1 AHI1 MTHFD2L USP30 GPD1 RGL2 MIB2 SLC5A3 PECR HSPG2 METTL22 YPEL5 SAMD8 E4F1 VAMP8 ZNF444
ZSCAN31 SEMA4B MOCS2 MAGEE1 ZFP37 EIF1AX PCSK9 S100A5 ZBED4 CETN1 POLR2M DNAL4 CDK14 NKX2-8 PBX2 GPN2 TNFRSF10D ATXN7L3 ZNF503 NR1D2 PTTG1IP GFOD1 HNRNPK ABHD2 BORCS6

Link: https://pubchem.ncbi.nlm.nih.gov/compound/9909368
